Organism: Homo sapiens
Source: Enrichr library LINCS L1000 Chem Pert Consensus Sigs
Set type: genes differentially expressed after treatment with a drug or compound
Resource: https://maayanlab.cloud/sigcom-lincs/#/Download

Up-regulated or higher (246):
ABCA3, ABCG2, ACAT2, ACSL1, ACTN1, ADARB1, ADGRE5, AHNAK2, AHSG, AKR1B10, ALDH3A1, ALOX5, ALOX5AP, ANXA1, APMAP, APOA2, APOB, APOBEC3B, APOH, AQP8, ARG1, ARHGDIB, ARPC1B, ATP6V0E2, ATP6V1D,
ATP8B4, BID, BTG3, C3, CA4, CAPNS1, CASK, CAV1, CAV2, CCDC92, CCL20, CD14, CD59, CD74, CD9, CDC45, CDK2, CEACAM1, CHEK2, CHI3L1, CHI3L2, CHPT1, CITED2, CKB, CLEC5A,
CLIC3, CLU, COCH, COQ8A, CP, CRABP1, CRIP1, CRIP2, CRISP3, CRYAB, CS, CSNK2B, CSRP1, CSTB, CUX1, CWH43, CYP1A1, DBN1, DDX42, DHCR7, DHRS11, DKK1, DLD, DMD, DNAJB1,
DNAJB6, DNMT3B, DSTN, DUSP5, E2F2, EIF1AY, ELF5, EMC3, EMP1, EN1, ENO2, EPHX1, EREG, FABP1, FAM107A, FCGBP, FKBP1A, FLNA, FN1, FOLR1, FOSB, FOXK2, FOXO4, GABARAPL1, GDE1,
GK, GLTP, GNA11, GOLT1B, GPI, GPRC5A, GPRC5B, GPX3, GUCA2A, HHEX, HP, HSPB8, IARS2, IFITM1, IFITM2, IGF2BP3, IKBKE, IKZF1, ITGA3, JUP, KCTD9, KIT, KLK11, KRT15, KRT17,
KRT18, KRT23, KRT7, LAPTM4B, LITAF, LTF, MAGED1, MAGEF1, MCCC1, ME2, MGP, MICAL2, MLF2, MLLT11, MMD, MMP9, MPZL2, MS4A12, MT1E, MT1G, MT1H, MT1HL1, MT1X, MUC5B, MYBL2,
NCALD, NFE2L3, NFIB, NME4, NMI, NOS3, NPDC1, NSFL1C, NUPR1, NXPE4, OLFM1, PAH, PARL, PAX8, PCK1, PCK2, PCNA, PDGFC, PEG10, PFN2, PGAM1, PHLDA1, PIGZ, PLCE1, PLK1,
PLOD2, PLXNB2, PLXND1, PMEL, PNPLA2, POLR2I, PPARGC1A, PRAME, PSMB4, PSMD2, PTTG1IP, RBM34, RETREG1, RFTN1, RHOB, RIOK3, RRM2, SCARA3, SDC2, SELENBP1, SEPHS2, SERPINA3, SFRP1, SHANK2, SLC19A1,
SLC19A3, SLC24A3, SLC26A2, SLC26A3, SLC2A3, SLPI, SMS, SMYD2, SPAG1, SPR, SQLE, ST3GAL1, STAB1, STATH, STOM, STUB1, SULT1A1, SULT1A2, SVIL, SYNGR3, TASP1, TGFB1, THBD, TLK2, TNFRSF11B,
TNFRSF21, TPD52L1, TRIM14, TRIM22, TRIM37, TYR, TYRP1, UBE2G2, UBQLN2, UFD1, UGP2, UQCRC2, UQCRFS1, VAMP1, VPS28, VTCN1, WFDC2, WT1, ZBED2, ZG16, ZNF586

Down-regulated or lower (250):
CA2, SORBS3, FLRT2, SCG5, LGALS4, ZC3H12A, FBXW12, PLAAT3, MBOAT2, MRC2, NOTCH2NLA, TSPAN1, RPS25, JMJD6, MME, PRKD1, MORC4, WNT5A, JAM2, COL16A1, ABHD2, PCDH9, GM2A, AKR7A3, ZCCHC24,
EGFL6, BBX, STK39, ENPP2, PSD3, ALDH1A3, EPHA3, TGFB3, AMMECR1, FOXJ3, TSPAN13, TFF1, DKK2, EGR2, EDNRA, DKK3, PRPS1, OLFML3, EGR1, NAV3, RGL1, LPL, TMEM176A, CXCL12, CD38,
SERPINB5, SERPINB6, MYO6, PPBP, NREP, CEACAM6, ANXA5, PAN2, LYN, HSD11B1, IFI44, HOPX, NFKBIB, AZGP1, REG1B, TM4SF4, SNAI2, MAP3K5, CCND2, AGAP1, PIN1, PIP4K2B, EXT1, GNAS, HNRNPA2B1,
NEK3, CH25H, ALDH1A2, TRIM36, FABP5, RPS4Y1, ALCAM, HNMT, CASP10, RARRES2, PTN, ZBTB38, CXCL14, DACH1, STK17A, PENK, LMO2, KCTD12, PUF60, ADGRF5, PTHLH, GREM1, DNAJC12, LUM, PLPP3,
SPINK2, FKBP11, EVI2A, MYCBP, CALML3, ADAM12, ROBO1, TCF4, CXCL6, VCAN, NDN, TOX3, CPVL, CDH11, IGF1, PDGFRA, LPAR1, RHOBTB3, PAMR1, PPP3CA, ACKR3, MSX1, F3, PRKCQ, DACT1,
WLS, GLT8D2, PLXDC1, CX3CR1, CAST, PDZRN3, ATP1A2, FST, FBN1, LSM5, SERPINE2, SYNRG, PLOD3, INTS6, TSPAN5, CSPG5, CEMIP, MARCKS, DCLK1, KCNE4, TPBG, GUCY1A1, TCF12, GSTM3, ANOS1,
ADO, MRPS28, PTPRN2, FOXA1, TLE4, PLAT, MEOX2, TNIK, EIF5, FABP4, FGL2, EFNB2, POLE2, TSPAN8, APOC1, PABPC4, PLEK, PTPRZ1, MDFIC, LGR4, NAP1L3, ELK3, CSRP2, TIMP3, LASP1,
CHSY1, PTGES, RECK, BEX1, FEZ1, MMP3, TNC, COL14A1, PTPRE, COL11A1, MAP7, FRZB, MMP10, CRISPLD2, UGGT2, ATP5IF1, GSTT1, ZHX2, MYO1B, BLNK, RAB13, CLGN, FOXF2, PCOLCE, LRRC15,
ANKMY2, TMEM176B, ACYP1, RAMP1, S100P, ECM2, CALB1, SLC12A2, UCHL3, TOMM34, EPCAM, CPE, MOXD1, CEACAM5, COLEC12, S100A8, FA2H, PIGK, PPIH, MAF, STK10, REC8, THBS2, FZD10, RBP1,
LAMP5, SPAG16, EFEMP2, CLEC11A, SPON2, SEMA5A, AKR7A2, SPRY1, BHLHE41, IFRD2, MFAP2, SFRP4, RTN1, CA9, SPRR3, ZBTB20, SRPX2, KCNS3, CSTA, DCN, TUBA4A, ECH1, TXNIP, TESC, SGK1

Gene set: Lincomycin
